Gene list: LJP007 HA1E 24H-sirolimus-10
Species: Homo sapiens
Database: Enrichr library LINCS L1000 Chem Pert
Set type: genes differentially expressed after treatment with a drug or compound
Resource: https://clue.io/

Up-regulated or higher (37):
- SLC6A14 (solute carrier family 6 member 14)
- METRN (meteorin, glial cell differentiation regulator)
- FGF13 (fibroblast growth factor 13)
- CHRDL1 (chordin like 1)
- PLAC8 (placenta associated 8)
- MSRB2 (methionine sulfoxide reductase B2)
- COL11A1 (collagen type XI alpha 1 chain)
- IRS2 (insulin receptor substrate 2)
- GREM1 (gremlin 1, DAN family BMP antagonist)
- MME (membrane metalloendopeptidase)
- NR4A2 (nuclear receptor subfamily 4 group A member 2)
- COL10A1 (collagen type X alpha 1 chain)
- NEBL (nebulette)
- SHANK2 (SH3 and multiple ankyrin repeat domains 2)
- TMEM158 (transmembrane protein 158)
- FOS (Fos proto-oncogene, AP-1 transcription factor subunit)
- TMSB15A (thymosin beta 15A)
- RPS6KA1 (ribosomal protein S6 kinase A1)
- PLK2 (polo like kinase 2)
- MDFIC (MyoD family inhibitor domain containing)
- POSTN (periostin)
- LGALS3 (galectin 3)
- CYP1B1 (cytochrome P450 family 1 subfamily B member 1)
- INHBA (inhibin subunit beta A)
- SERPINA3 (serpin family A member 3)
- CASP10 (caspase 10)
- GALC (galactosylceramidase)
- KYNU (kynureninase)
- DCLK1 (doublecortin like kinase 1)
- PLPP2 (phospholipid phosphatase 2)
- CARMIL1 (capping protein regulator and myosin 1 linker 1)
- IER5 (immediate early response 5)
- CDKN1A (cyclin dependent kinase inhibitor 1A)
- TRIM2 (tripartite motif containing 2)
- ATP9A (ATPase phospholipid transporting 9A)
- ASPN (asporin)
- GABRP (gamma-aminobutyric acid type A receptor subunit pi)

Down-regulated or lower (71):
- ABAT (4-aminobutyrate aminotransferase)
- ACAT2 (acetyl-CoA acetyltransferase 2)
- ACKR3 (atypical chemokine receptor 3)
- AK4 (adenylate kinase 4)
- AUTS2 (activator of transcription and developmental regulator AUTS2)
- BIN1 (bridging integrator 1)
- BNIP3 (BCL2 interacting protein 3)
- C1QA (complement C1q A chain)
- C3 (complement C3)
- C7 (complement C7)
- CA12 (carbonic anhydrase 12)
- CA9 (carbonic anhydrase 9)
- CADM1 (cell adhesion molecule 1)
- CBS (cystathionine beta-synthase)
- CCL19 (C-C motif chemokine ligand 19)
- CD320 (CD320 molecule)
- CLU (clusterin)
- CORO1A (coronin 1A)
- CYP51A1 (cytochrome P450 family 51 subfamily A member 1)
- DDIT4 (DNA damage inducible transcript 4)
- DHCR24 (24-dehydrocholesterol reductase)
- DLK1 (delta like non-canonical Notch ligand 1)
- DPYSL3 (dihydropyrimidinase like 3)
- ELAVL1 (ELAV like RNA binding protein 1)
- ENO1 (enolase 1)
- FAM162A (family with sequence similarity 162 member A)
- FDFT1 (farnesyl-diphosphate farnesyltransferase 1)
- FGFR3 (fibroblast growth factor receptor 3)
- GBP1 (guanylate binding protein 1)
- GPI (glucose-6-phosphate isomerase)
- GRB10 (growth factor receptor bound protein 10)
- GSTM3 (glutathione S-transferase mu 3)
- HMGCS1 (3-hydroxy-3-methylglutaryl-CoA synthase 1)
- IGFBP2 (insulin like growth factor binding protein 2)
- IGFBP4 (insulin like growth factor binding protein 4)
- IGHM (immunoglobulin heavy constant mu)
- IL32 (interleukin 32)
- ITM2A (integral membrane protein 2A)
- KLF4 (KLF transcription factor 4)
- LEF1 (lymphoid enhancer binding factor 1)
- LEFTY1 (left-right determination factor 1)
- LOC100505650
- LPIN1 (lipin 1)
- LTF (lactotransferrin)
- MATN2 (matrilin 2)
- MSMO1 (methylsterol monooxygenase 1)
- MUC16 (mucin 16, cell surface associated)
- NDRG1 (N-myc downstream regulated 1)
- NPEPL1 (aminopeptidase like 1)
- PAX8 (paired box 8)
- PFN2 (profilin 2)
- PGK1 (phosphoglycerate kinase 1)
- PGM1 (phosphoglucomutase 1)
- PHGDH (phosphoglycerate dehydrogenase)
- PKIA (cAMP-dependent protein kinase inhibitor alpha)
- PLOD2 (procollagen-lysine,2-oxoglutarate 5-dioxygenase 2)
- PLTP (phospholipid transfer protein)
- PSAT1 (phosphoserine aminotransferase 1)
- QPRT (quinolinate phosphoribosyltransferase)
- RDH11 (retinol dehydrogenase 11)
- RHOB (ras homolog family member B)
- RRP12 (ribosomal RNA processing 12 homolog)
- SC5D (sterol-C5-desaturase)
- SCD (stearoyl-CoA desaturase)
- SPAG4 (sperm associated antigen 4)
- STC2 (stanniocalcin 2)
- TACSTD2 (tumor associated calcium signal transducer 2)
- TCF4 (transcription factor 4)
- TOX (thymocyte selection associated high mobility group box)
- TRBC1 (T cell receptor beta constant 1)
- WT1 (WT1 transcription factor)
